Gene list: crizotinib_CHP-212
Species: Homo sapiens
Database: Harmonizome dataset Tahoe Therapeutics Tahoe 100M Perturbation Atlas
Description: crizotinib perturbation in CHP-212 cell line (Tahoe Therapeutics)
Set type: drug perturbation
Association: gene-drug perturbation associations by differential expression of gene following drug perturbation
Measurement: gene expression by RNA-seq

Increased expression (100):
DDX1, LPIN1, HELZ, LUC7L3, FAM13A, UBR5, WAC, MDM2, FMN1, KMT2C, KDM3A, PUM2, MED13, MED13L, MSI2, HNRNPA2B1, SEPTIN9, PTK2, MYO6, CNOT1, TBL1XR1, MAP3K1, PPM1D, ZMIZ1, HIF1A,
BIRC6, SSBP2, ZNF148, CDC73, MYH9, ZNF292, MLLT10, ANKRD28, KDM6A, ACSL3, DIP2C, NCKAP1, RBPJ, MYCN, SMURF2, TLK2, TRIB2, NAMPT, ZMYM2, PCM1, DYRK1A, USP9X, HSP90AA1, HNRNPM, WDR43,
RYBP, QKI, KMT2E, TCF12, USP3, DHX9, MARCHF6, TRA2A, DTNA, SETD2, DNMBP, PPFIBP1, FBXL20, STRN3, ZSWIM6, EPS8, NCOR2, PDE8A, CCNL1, DDX5, XPO1, NIPBL, ITGB1, MATR3, PRRC2C,
ARHGAP5, MNAT1, LCOR, ARID4B, CNOT4, YTHDC1, ZC3H11A, ENAH, ITPRID2, SCAF4, KDM4C, CTNNA1, HNRNPC, TOP2B, IGF2BP2, DHX15, ACTR3, TLE4, CCNY, CUL3, TNRC6A, ARL15, RLF, FXR1, POTEF

Decreased expression (100):
- IGF2 (insulin like growth factor 2)
- GAPDH (glyceraldehyde-3-phosphate dehydrogenase)
- NRG1 (neuregulin 1)
- AKAP12 (A-kinase anchoring protein 12)
- HSPA5 (heat shock protein family A (Hsp70) member 5)
- PTMA (prothymosin alpha)
- LSAMP (limbic system associated membrane protein)
- NCAM2 (neural cell adhesion molecule 2)
- NREP (neuronal regeneration related protein)
- CEMIP (cell migration inducing hyaluronidase 1)
- HSP90B1 (heat shock protein 90 beta family member 1)
- VIM (vimentin)
- LIMCH1 (LIM and calponin homology domains 1)
- DLC1 (DLC1 Rho GTPase activating protein)
- PLAT (plasminogen activator, tissue type)
- RBMS3 (RNA binding motif single stranded interacting protein 3)
- ZBTB20 (zinc finger and BTB domain containing 20)
- GPC5 (glypican 5)
- EXT1 (exostosin glycosyltransferase 1)
- MBD5 (methyl-CpG binding domain protein 5)
- RNF213 (ring finger protein 213)
- GULP1 (GULP PTB domain containing engulfment adaptor 1)
- SYT1 (synaptotagmin 1)
- CD36 (CD36 molecule (CD36 blood group))
- TMTC2 (transmembrane O-mannosyltransferase targeting cadherins 2)
- REV3L (REV3 like, DNA directed polymerase zeta catalytic subunit)
- CPED1 (cadherin like and PC-esterase domain containing 1)
- PCDH9 (protocadherin 9)
- SCN9A (sodium voltage-gated channel alpha subunit 9)
- MBNL2 (muscleblind like splicing regulator 2)
- FRMD4A (FERM domain containing 4A)
- RPL23 (ribosomal protein L23)
- TMSB10 (thymosin beta 10)
- STC1 (stanniocalcin 1)
- IFI16 (interferon gamma inducible protein 16)
- NALF1 (NALCN channel auxiliary factor 1)
- NCOA7 (nuclear receptor coactivator 7)
- RPS6 (ribosomal protein S6)
- CACNA2D1 (calcium voltage-gated channel auxiliary subunit alpha2delta 1)
- IGFBP4 (insulin like growth factor binding protein 4)
- ANTXR1 (ANTXR cell adhesion molecule 1)
- KCNIP4 (potassium voltage-gated channel interacting protein 4)
- GDF15 (growth differentiation factor 15)
- COL1A1 (collagen type I alpha 1 chain)
- GREM2 (gremlin 2, DAN family BMP antagonist)
- LGR5 (leucine rich repeat containing G protein-coupled receptor 5)
- RPS24 (ribosomal protein S24)
- EIF1 (eukaryotic translation initiation factor 1)
- TCF7L2 (transcription factor 7 like 2)
- RPL12 (ribosomal protein L12)
- RPS3 (ribosomal protein S3)
- LINGO2 (leucine rich repeat and Ig domain containing 2)
- BPTF (bromodomain PHD finger transcription factor)
- SLC25A37 (solute carrier family 25 member 37)
- RPL19 (ribosomal protein L19)
- AEBP2 (AE binding protein 2)
- PLPP1 (phospholipid phosphatase 1)
- SOS1 (SOS Ras/Rac guanine nucleotide exchange factor 1)
- MAPK10 (mitogen-activated protein kinase 10)
- COL4A5 (collagen type IV alpha 5 chain)
- RPLP1 (ribosomal protein lateral stalk subunit P1)
- ITGA1 (integrin subunit alpha 1)
- PARP14 (poly(ADP-ribose) polymerase family member 14)
- FTL (ferritin light chain)
- SLFN5 (schlafen family member 5)
- NUFIP2 (nuclear FMR1 interacting protein 2)
- LRP1B (LDL receptor related protein 1B)
- ADGRB3 (adhesion G protein-coupled receptor B3)
- AFF3 (ALF transcription elongation factor 3)
- ANKIB1 (ankyrin repeat and IBR domain containing 1)
- RAI14 (retinoic acid induced 14)
- B2M (beta-2-microglobulin)
- TPT1 (tumor protein, translationally-controlled 1)
- ITPR2 (inositol 1,4,5-trisphosphate receptor type 2)
- LRFN5 (leucine rich repeat and fibronectin type III domain containing 5)
- COL18A1 (collagen type XVIII alpha 1 chain)
- RPS27 (ribosomal protein S27)
- TENT5A (terminal nucleotidyltransferase 5A)
- RPS5 (ribosomal protein S5)
- FHIT (fragile histidine triad diadenosine triphosphatase)
- NUCKS1 (nuclear casein kinase and cyclin dependent kinase substrate 1)
- S100A6 (S100 calcium binding protein A6)
- CALD1 (caldesmon 1)
- PCBP3 (poly(rC) binding protein 3)
- ENO1 (enolase 1)
- IGFBP3 (insulin like growth factor binding protein 3)
- DKK2 (dickkopf Wnt signaling pathway inhibitor 2)
- CADM2 (cell adhesion molecule 2)
- CD55 (CD55 molecule (Cromer blood group))
- MAML2 (mastermind like transcriptional coactivator 2)
- HM13 (histocompatibility minor 13)
- RBMX (RNA binding motif protein X-linked)
- CENPF (centromere protein F)
- TRMT11 (tRNA methyltransferase 11)
- TANC2 (tetratricopeptide repeat, ankyrin repeat and coiled-coil containing 2)
- TMF1 (TATA element modulatory factor 1)
- ROBO1 (roundabout guidance receptor 1)
- MBTD1 (mbt domain containing 1)
- POFUT4 (protein O-fucosyltransferase 4)
- RHOBTB3 (Rho related BTB domain containing 3)
